Silenced gene: SEZ6L2
Species: Homo sapiens
Database: CM4AI KOLF21J CRISPRi Gene Perturbation Atlas, Harmonizome

Up-regulated genes (211):
A3GALT2, ACER1, ACKR5, ACOT12, ADAD2, AKR7A3, AKR7L, ALG10B, ANGPTL3, ANGPTL5, ANKLE2, ANKRD62, ANXA10, AQP3, AQP6, ATP6V1G1, B4GALNT2, BTC, C10orf53, C1orf198, C9orf43, CA6, CABP5, CAMKK2, CAPN8,
CARNS1, CASQ2, CATIP, CCDC144A, CCDC150, CD86, CDK12, CEBPE, CFAP53, CFAP97D2, CHRNB3, CIROP, CKM, CLDN34, CLEC5A, CNTFR, CNTN6, COXFA4L3, CSF3R, CTDSPL2, CUTA, CYLC1, DERPC, DET1, DHX58,
DIO1, DNAAF1, DUOXA1, DUXB, ECPAS, EIF2S3B, EMX2, ENDOU, EPSTI1, EPX, ERMN, FBN3, FGR, FMC1, FNIP1, FRK, GATA3, GATA6, GCM1, GPR142, GPR173, GPR21, GPR35, GPR68, GRIN1,
GZMM, H2BK1, H2BW1, H3-5, HAS1, HBP1, HES7, HKDC1, HLA-DQA1, HMGCLL1, HPDL, HSPA1L, HTR3E, HTR4, IL5RA, INO80, ITGA10, ITGB6, IZUMO3, KCNJ1, KCNJ10, KCNN4, KIAA1755, KIF2B, KLHL1,
KLK12, KLRF1, KLRF2, KRT78, KRT83, LIMS4, LOX, LRRC74B, LURAP1L, MAGEC3, MAGED4, MAJIN, MAP3K13, MAP3K8, MAPK3, METTL14, MLH3, MROH6, MS4A13, MTSS2, MYOT, NAT16, NHLRC1, NLRP9, NOL4,
NOTUM, NPC2, NTN3, NUS1, NUTM2A, OLFM4, OR4M2, OR5A2, OR6J1, OSTN, OTOP1, PARP3, PCDHB13, PCDHGA9, PCDHGB3, PDYN, PNMA5, POFUT4, POLR2J2, POM121L2, PRR29, PRSS37, PTBP1, PTGER1, PTPRM,
PYHIN1, RBCK1, REELD1, RPP38, RSPO1, RSPO3, SCML4, SFTPB, SIX2, SKAP1, SLC17A8, SLC22A11, SLC24A5, SLC38A8, SLC46A2, SLC5A1, SLC6A17, SNAP25, SOAT2, SOX18, SPATA31A6, SPDEF, SPDYE8, SPI1, SPRN,
ST6GALNAC1, STARD9, STING1, SUN5, SVOP, SYT12, SYTL4, TAOK3, TAS1R1, TAS2R19, TBC1D3B, TBX20, TBXA2R, TCEA3, TEX19, TEX48, TFAP2B, TLE6, TMED4, TMEM132D, TMEM255A, TMEM278, TMEM52B, TMEM71, TNNI1,
TRIM55, TRPM1, TSPAN8, UBE4A, USP21, VAT1L, VWA7, WIPF2, ZNF713, ZNF793, ZNF843
